Gene list: Busulfan_NCI-H23
Species: Homo sapiens
Database: Harmonizome dataset Tahoe Therapeutics Tahoe 100M Perturbation Atlas
Description: Busulfan perturbation in NCI-H23 cell line (Tahoe Therapeutics)
Set type: drug perturbation
Association: gene-drug perturbation associations by differential expression of gene following drug perturbation
Measurement: gene expression by RNA-seq

Increased expression (100):
- TXNRD1 (thioredoxin reductase 1)
- GRAMD1B (GRAM domain containing 1B)
- ERRFI1 (ERBB receptor feedback inhibitor 1)
- SYNE2 (spectrin repeat containing nuclear envelope protein 2)
- AKAP12 (A-kinase anchoring protein 12)
- HSP90AB1 (heat shock protein 90 alpha family class B member 1)
- PRKDC (protein kinase, DNA-activated, catalytic subunit)
- SEMA3C (semaphorin 3C)
- ITPR2 (inositol 1,4,5-trisphosphate receptor type 2)
- IMMP2L (inner mitochondrial membrane peptidase subunit 2)
- SMURF2 (SMAD specific E3 ubiquitin protein ligase 2)
- ITGB1 (integrin subunit beta 1)
- RIMS2 (regulating synaptic membrane exocytosis 2)
- HSP90AA1 (heat shock protein 90 alpha family class A member 1)
- NIPBL (NIPBL cohesin loading factor)
- SMCHD1 (structural maintenance of chromosomes flexible hinge domain containing 1)
- OSMR (oncostatin M receptor)
- KPNA4 (karyopherin subunit alpha 4)
- SSH2 (slingshot protein phosphatase 2)
- TAS2R14 (taste 2 receptor member 14)
- MDGA2 (MAM domain containing glycosylphosphatidylinositol anchor 2)
- EXOC4 (exocyst complex component 4)
- PDE10A (phosphodiesterase 10A)
- CDK17 (cyclin dependent kinase 17)
- ITGA2 (integrin subunit alpha 2)
- EXT1 (exostosin glycosyltransferase 1)
- TPM3 (tropomyosin 3)
- NCOA7 (nuclear receptor coactivator 7)
- THSD4 (thrombospondin type 1 domain containing 4)
- VCL (vinculin)
- JMJD1C (jumonji domain containing 1C)
- PHLDB2 (pleckstrin homology like domain family B member 2)
- EIF2AK2 (eukaryotic translation initiation factor 2 alpha kinase 2)
- HERC4 (HECT and RLD domain containing E3 ubiquitin protein ligase 4)
- PNPT1 (polyribonucleotide nucleotidyltransferase 1)
- KTN1 (kinectin 1)
- EXOC6B (exocyst complex component 6B)
- ADGRG6 (adhesion G protein-coupled receptor G6)
- PABPC1 (poly(A) binding protein cytoplasmic 1)
- TFPI (tissue factor pathway inhibitor)
- NR4A3 (nuclear receptor subfamily 4 group A member 3)
- HSPD1 (heat shock protein family D (Hsp60) member 1)
- TFPI2 (tissue factor pathway inhibitor 2)
- ANXA5 (annexin A5)
- TPM4 (tropomyosin 4)
- TANC2 (tetratricopeptide repeat, ankyrin repeat and coiled-coil containing 2)
- KIF5B (kinesin family member 5B)
- DDAH1 (dimethylarginine dimethylaminohydrolase 1)
- IL6ST (interleukin 6 cytokine family signal transducer)
- MARCHF4 (membrane associated ring-CH-type finger 4)
- NPM1 (nucleophosmin 1)
- WWOX (WW domain containing oxidoreductase)
- BZW1 (basic leucine zipper and W2 domains 1)
- CDCP1 (CUB domain containing protein 1)
- MAN1A2 (mannosidase alpha class 1A member 2)
- ATAD2 (ATPase family AAA domain containing 2)
- ASAP1 (ArfGAP with SH3 domain, ankyrin repeat and PH domain 1)
- RTN4 (reticulon 4)
- BCLAF1 (BCL2 associated transcription factor 1)
- MACF1 (microtubule actin crosslinking factor 1)
- CSGALNACT1 (chondroitin sulfate N-acetylgalactosaminyltransferase 1)
- DST (dystonin)
- BNIP3L (BCL2 interacting protein 3 like)
- SIPA1L1 (signal induced proliferation associated 1 like 1)
- STAT1 (signal transducer and activator of transcription 1)
- PDE4D (phosphodiesterase 4D)
- SLC4A7 (solute carrier family 4 member 7)
- PDLIM5 (PDZ and LIM domain 5)
- DNAJC5 (DnaJ heat shock protein family (Hsp40) member C5)
- IPO7 (importin 7)
- CALD1 (caldesmon 1)
- CXADR (CXADR cell adhesion molecule)
- DOCK5 (dedicator of cytokinesis 5)
- TASOR2 (transcription activation suppressor family member 2)
- VDAC1 (voltage dependent anion channel 1)
- IGF1R (insulin like growth factor 1 receptor)
- RASSF8 (Ras association domain family member 8)
- MKI67 (marker of proliferation Ki-67)
- STC1 (stanniocalcin 1)
- AKT3 (AKT serine/threonine kinase 3)
- HIVEP2 (HIVEP zinc finger 2)
- ZSWIM6 (zinc finger SWIM-type containing 6)
- TRIO (trio Rho guanine nucleotide exchange factor)
- MKLN1 (muskelin 1)
- NCOR1 (nuclear receptor corepressor 1)
- ACTR2 (actin related protein 2)
- ATP2B1 (ATPase plasma membrane Ca2+ transporting 1)
- SPIDR (scaffold protein involved in DNA repair)
- TWF1 (twinfilin actin binding protein 1)
- FAF1 (Fas associated factor 1)
- DIAPH3 (diaphanous related formin 3)
- WDR43 (WD repeat domain 43)
- KCNQ5 (potassium voltage-gated channel subfamily Q member 5)
- REL (REL proto-oncogene, NF-kB subunit)
- PHLDA1 (pleckstrin homology like domain family A member 1)
- ERBIN (erbb2 interacting protein)
- UBA6 (ubiquitin like modifier activating enzyme 6)
- SPAG9 (sperm associated antigen 9)
- CLDN1 (claudin 1)
- ATP13A3 (ATPase 13A3)

Decreased expression (100):
- PTMA (prothymosin alpha)
- TMSB10 (thymosin beta 10)
- GAPDH (glyceraldehyde-3-phosphate dehydrogenase)
- RPS19 (ribosomal protein S19)
- RPL35A (ribosomal protein L35a)
- RPS3 (ribosomal protein S3)
- RPS8 (ribosomal protein S8)
- RPL23 (ribosomal protein L23)
- HSPA5 (heat shock protein family A (Hsp70) member 5)
- MCL1 (MCL1 apoptosis regulator, BCL2 family member)
- MT2A (metallothionein 2A)
- RPS21 (ribosomal protein S21)
- EGR1 (early growth response 1)
- VIM (vimentin)
- HSP90B1 (heat shock protein 90 beta family member 1)
- TPI1 (triosephosphate isomerase 1)
- YBX3 (Y-box binding protein 3)
- RPS27 (ribosomal protein S27)
- RPLP2 (ribosomal protein lateral stalk subunit P2)
- RPL37A (ribosomal protein L37a)
- RPS12 (ribosomal protein S12)
- FTL (ferritin light chain)
- RPL26 (ribosomal protein L26)
- RPS29 (ribosomal protein S29)
- PFN1 (profilin 1)
- RPL19 (ribosomal protein L19)
- RPS15 (ribosomal protein S15)
- RPL36 (ribosomal protein L36)
- RPLP1 (ribosomal protein lateral stalk subunit P1)
- TPT1 (tumor protein, translationally-controlled 1)
- RPL34 (ribosomal protein L34)
- RPL37 (ribosomal protein L37)
- RPL31 (ribosomal protein L31)
- HLA-B (major histocompatibility complex, class I, B)
- TPM2 (tropomyosin 2)
- IFI6 (interferon alpha inducible protein 6)
- RPS10 (ribosomal protein S10)
- RPL8 (ribosomal protein L8)
- AEBP2 (AE binding protein 2)
- POLR2A (RNA polymerase II subunit A)
- COPA (coat protein complex I subunit alpha)
- RPS6 (ribosomal protein S6)
- ZCCHC7 (zinc finger CCHC-type containing 7)
- RPS13 (ribosomal protein S13)
- GFPT1 (glutamine--fructose-6-phosphate transaminase 1)
- RPL18 (ribosomal protein L18)
- RSF1 (remodeling and spacing factor 1)
- RPS23 (ribosomal protein S23)
- RNF213 (ring finger protein 213)
- KDM4B (lysine demethylase 4B)
- RPS14 (ribosomal protein S14)
- P4HB (prolyl 4-hydroxylase subunit beta)
- RPL28 (ribosomal protein L28)
- EIF4A1 (eukaryotic translation initiation factor 4A1)
- RPL32 (ribosomal protein L32)
- RPL38 (ribosomal protein L38)
- RPL35 (ribosomal protein L35)
- RPS17 (ribosomal protein S17)
- ATP5F1E (ATP synthase F1 subunit epsilon)
- RAB1A (RAB1A, member RAS oncogene family)
- GSTP1 (glutathione S-transferase pi 1)
- RPS25 (ribosomal protein S25)
- CANX (calnexin)
- RPL9 (ribosomal protein L9)
- RPL11 (ribosomal protein L11)
- NUCKS1 (nuclear casein kinase and cyclin dependent kinase substrate 1)
- RPL5 (ribosomal protein L5)
- SND1 (staphylococcal nuclease and tudor domain containing 1)
- WSB1 (WD repeat and SOCS box containing 1)
- PPP6R3 (protein phosphatase 6 regulatory subunit 3)
- EEF1D (eukaryotic translation elongation factor 1 delta)
- EIF1 (eukaryotic translation initiation factor 1)
- MT1E (metallothionein 1E)
- INTS6 (integrator complex subunit 6)
- RABGEF1 (RAB guanine nucleotide exchange factor 1)
- EEF1A1 (eukaryotic translation elongation factor 1 alpha 1)
- HELZ2 (helicase with zinc finger 2)
- RPS27A (ribosomal protein S27a)
- HNRNPH1 (heterogeneous nuclear ribonucleoprotein H1)
- EIF2AK3 (eukaryotic translation initiation factor 2 alpha kinase 3)
- NACA (nascent polypeptide associated complex subunit alpha)
- ZBTB7A (zinc finger and BTB domain containing 7A)
- KMT2A (lysine methyltransferase 2A)
- ATXN1 (ataxin 1)
- RPS4X (ribosomal protein S4 X-linked)
- PTPRN2 (protein tyrosine phosphatase receptor type N2)
- CAMTA1 (calmodulin binding transcription activator 1)
- PMM2 (phosphomannomutase 2)
- RPL12 (ribosomal protein L12)
- WASF2 (WASP family member 2)
- SHC1 (SHC adaptor protein 1)
- RPS24 (ribosomal protein S24)
- ZBTB20 (zinc finger and BTB domain containing 20)
- HYOU1 (hypoxia up-regulated 1)
- LRRC23 (leucine rich repeat containing 23)
- CDH4 (cadherin 4)
- GNB1 (G protein subunit beta 1)
- NCOR2 (nuclear receptor corepressor 2)
- BRD4 (bromodomain containing 4)
- N4BP2L2 (NEDD4 binding protein 2 like 2)
